# Galantamine-110 mg/kg in CMC-Rat-Heart-3d

Organism: Rattus norvegicus
Source: Enrichr library DrugMatrix
Set type: genes differentially expressed in rat or human cells and tissues after a compound
Resource: https://ntp.niehs.nih.gov/drugmatrix/

Up-regulated or higher (286):
Abcc1, Abra, Acadvl, Acat1, Acta1, Acta2, Actn2, Adamts1, Adprhl1, Aifm1, Ak3, Akr1b1, Akt2, Alas1, Alpk3, Ankmy2, Anxa2, Anxa5, Ap3m1, Apoe, Apoo, Arhgap21, Atf3, Atp5f1d, Atp5mc2,
Atp5mf, Atp5pb, Atp5po, Atp6v1c1, Bhlhe41, Bnip1, Bola1, Brd2, Bsg, Btbd2, Btg2, C1h11orf58, C20h6orf136, Camk2g, Camta2, Casq2, Cav1, Ccng1, Cd36, Cd63, Cdk19, Cdv3l1, Cep85, Chd4, Chkb,
Cisd3, Ckm, Clic5, Clpp, Clu, Coa5, Col6a1, Col6a3, Cops9, Coq10a, Coro7, Cox17, Cox5a, Cox6a2, Cryab, Csrp3, Cuta, Ddc, Dennd2b, Depp1, Dhrs7c, Dlc1, Dmac1, Dsp, Dusp11,
Egr1, Ehd1, Eif5, Emc3, Enc1, Etfb, Fgf9, Fh, Fmc1, Fos, Fth1, Furin, Gbe1, Gclm, Gfm1, Git1, Gja1, Got2, Gsta2, Hadhb, Hdac5, Hddc3, Herpud1, Higd1a, Hipk2,
Hnrnpm, Hprt1, Hrc, Hspa5, Hspa8, Hspb7, Hspb8, Hypk, Idh3g, Ier2, Ifrd1, Itga7, Itgb1bp2, Jade1, Jam2, Jtb, Jun, Junb, Klf4, Klf9, Kmt5c, Lamb2, Lamp1, Lamtor1, Lcp1,
Ldhb, Lix1l, Lmod2, LOC100125365, LOC120101643, Lrpprc, Luc7l2, Man1c1, Mavs, Mif, Mllt6, Mmrn2, Mpc1, Mpst, Mrpl17, Mrps23, Msl2, Mtm1, Myadm, Mybpc3, Myh9, Myl3, Mypn, Ncoa1, Ndrg4,
Ndufb8, Ndufs7, Nedd4, Nexn, Nfe2l1, Nfe2l2, Nipsnap1, Nisch, Nit2, Notch1, Npc2, Nr1d2, Nr1h2, Ntmt1, Numa1, Obscn, Osgin1, P4hb, Parm1, Pcca, Pde4b, Pde4dip, Pdk1, Pdk2, Pdk4,
Pdlim1, Pdlim3, Pdp1, Pdzd11, Penk, Per1, Pfkm, Phlda1, Phldb1, Phospho1, Plcg1, Plec, Plin3, Plpp7, Plxnb1, Plxnd1, Pmpca, Pnpla2, Poglut3, Polr2f, Ppargc1a, Ppp1ca, Ppp1cc, Ppp2r1b, Prdx1,
Prdx2, Psmb7, Psmc2, Psmd11, Psmd2, Psmd4, Ptgr1, Ptp4a3, Ptpn3, Rab11b, Rab11fip5, Rangrf, Retsat, RGD1561181, Rnpep, Rpl32, Rpl6, Rps10, Rps11, Rps15, Rps17, Rps6, Rrad, Rraga, Scn1b,
Scp2, Selenop, Sertad1, Sesn1, Shank3, Sik1, Slc12a7, Slc25a3, Slc25a30, Slc25a33, Slc2a4, Slc4a1ap, Slc4a3, Slc6a8, Slco2b1, Smim7, Smtn, Snx33, Spcs3, Spry1, Sptbn1, Srsf5, Stk38, Stx4, Tarbp2,
Tbca, Tcea3, Tcp1, Tln1, Tmem141, Tmem212, Tmem65, Tmem82, Tnni3, Tnni3k, Tnnt2, Tns1, Tob2, Tpm1, Tpm2, Trak2, Trim63, Trim72, Trip10, Txnip, Ucp2, Ugp2, Uqcc2, Use1, Usp2,
Vegfa, Vegfb, Vps25, Wbp2, Wdr45, Xirp1, Ypel3, Zfp219, Zfp36, Zfp36l2, Zfx

Down-regulated or lower (313):
Tagln2, Nek9, Mtmr2, Tmem134, Ap1s2, Adra1b, Hadh, Pmvk, Selenoh, Ppp2cb, Kgd4, Agl, Arid2, C1qbp, Bag3, Sh3bgr, Ltbp4, Adora3, Ubl3, Chst10, Fabp4, Ube2b, Ctsd, Rab4a, Bckdhb,
Tubb5, Dusp7, Cd74, Inpp5a, Adam15, Dennd5a, Mfn2, Fhl1, Sh2b1, LOC690109, Arf4, Lias, Pklr, Sar1b, Gpc1, Cycs, Tubb4b, Clpx, Vdac3, Azi2, Hibadh, Smim3, Glod5, Sub1, Emc10,
Guk1, Tsc22d4, Nudt4, Ldha, Nnt, Arl2bp, Wdr83os, Eef1b2, Arl6ip5, Cdc42, Slc38a2, Tfrc, Ndufv2, Tmem147, Chchd3, Uba2, Tuba1b, Sorbs1, Bckdk, Timm21, Eef1g, Mbd3, Cd1d1, Rhot1, Cmtr1,
Fundc1, Amfr, Smc3, Atp5mc3, Prr13, Rps20, Ybx1, Ndufa5, Kiaa1191, Dis3l, Mcrip2, Rpsa, Prph, Rpl10, Palm2akap2, Bpgm, Mtx2, Cfap20, Cdkn1a, Rbbp7, Hspe1, Ca14, Dram2, Kmt2b, Psma1,
Rab11a, Rhoa, Ptgis, Doc2g, Vps51, Ankrd13c, Ciao2b, Ivd, Hmga2, Col5a1, Ldaf1, Nlgn2, Rarres2, Emc2, Timm10, Cdc50a, Cox7a2l, Arl8b, Igfbp5, Sln, Pgam1, Ppp1cb, Rpl23, Rbis, Sdhb,
Mdh1, Uqcrh, Wls, Rps19, Gdi2, Nme2, Ube2z, Htra1, Tcp11l2, Mrps7, Rpl39, Tsen34, Ccl6, Acot13, Tspan3, Ywhah, St3gal5, Qki, Cisd1, Pgm2, Bri3, Rpl12, Rack1, Nfib, Mgp,
Alas2, Kdelr1, Echs1, Plcd3, Ppil3, Ube2g2, Mrpl9, Cd48, Macrod1, Dynll1, Hspb6, Papss1, Fbh1, Sts, Mfap5, Calm3, Pkig, Vdac2, Tacr1, Sdhd, Ndufb11, Phb2, Snw1, Snrnp27, Csde1,
Rnase4, Ran, Mapkap1, Tardbp, Suclg1, Col4a5, Acaa2, Cux1-ps1, Hltf, Tpt1, Dcn, Sec61a2, Laptm4b, Dync1i2, Vim, Ece1, Actr10, Nup153, Kank1, Clic2, Bmal1, Mrps16, Ddx39a, Sypl1, Rps8,
Dynlt3, Mgat3, Wbp1l, Mrpl45, RT1-Da, Cul3, Pnpt1, Wsb2, Banf1, Dnpep, Akap1, Paxx, Hsbp1, Cavin3, Tmem38a, Spink8, Napa, Gspt1, Ldhal1, Cdkn2c, Calm2, Slc16a1, Popdc2, Hmgn3, Ccni,
Hip1r, Cox8b, Mrpl16, Hspb3, Rbpms, Snx3, Vcf1, Htra3, Bpnt1, Tspan12, Dnaja2, Ppp2ca, Atp5f1c, Psenen, Ibsp, Selenof, Dusp3, Atp2b1, Uqcrc2, Eif2s3, Sdcbp, Ptpn11, Ccdc141, Bzw2, Atp6v0b,
Rhoc, Hnrnpk, Tmem80, Ndufb5, Fam174a, Apln, Pfdn5, Btf3, Snapin, Cdc42ep3, St3gal6, Ndufaf8, Ppp1r3c, Tmem14c, Smpd1, Ciapin1, Dstn, Dyrk2, G0s2, Egln1, Pcsk7, Ldb3, Pacc1, Smad5, Btbd1,
Glul, Sox18, Pabir1, Ccnd2, Rcn3, Gzf1, Ybx3, Atp5mc1, Aldh6a1, Sparc, Sulf2, Tppp3, Cavin1, Eln, Efr3a, Sert1, Clns1a, Cpt1b, Mrps35, Tpm4, Stmn1, Bmpr1a, Ndufaf7, Fbln5, Ppif,
Ube2j2, Col5a3, Auh, Gnpat, Mlip, Ssr2, Pnrc2, Ppa1, Pgk1, Anxa1, Anp32e, Tmcc2, Plpp3
